Gene set: AA-61-KE62_0.01uM
Species: Homo sapiens
Database: Harmonizome dataset NIBR DRUG-seq U2OS MoA Box Gene Expression Profiles
Description: Dose=0.01uM, 3-[2-[[6-(2-Methoxyethoxy)pyrazin-2-yl]amino]-5-(1,2,4-triazol-1-yl)-1,3-thiazol-4-yl]benzonitrile, Adenosine A2B Antagonists;Adenosine A3 Antagonists targeting ADORA2B, ADORA3 (Novartis, 9802217)
Link: https://pubchem.ncbi.nlm.nih.gov/compound/9802217
Set type: drug perturbation
Association: gene-drug perturbation associations by differential expression of gene following drug perturbation
Measurement: gene expression by RNA-seq

Increased expression (2):
UNCX, LSM7
